CPC012 HCC515 6H-BRD-K74797618-10.0
Homo sapiens, Enrichr library LINCS L1000 Chem Pert

Set type: genes differentially expressed after treatment with a drug or compound
Resource: https://clue.io/

Up-regulated or higher (111):
- IFNA2 (interferon alpha 2)
- CENPC (centromere protein C)
- OPLAH (5-oxoprolinase, ATP-hydrolysing)
- ATP5F1D (ATP synthase F1 subunit delta)
- SYNGR3 (synaptogyrin 3)
- HCG4B (HLA complex group 4B)
- CEP97 (centrosomal protein 97)
- NREP (neuronal regeneration related protein)
- ATXN10 (ataxin 10)
- FPGS (folylpolyglutamate synthase)
- PTK2B (protein tyrosine kinase 2 beta)
- PLXNA1 (plexin A1)
- AGL (amylo-alpha-1,6-glucosidase and 4-alpha-glucanotransferase)
- DSG2 (desmoglein 2)
- NPEPL1 (aminopeptidase like 1)
- AHNAK (AHNAK nucleoprotein)
- CORO1A (coronin 1A)
- DERA (deoxyribose-phosphate aldolase)
- POLD4 (DNA polymerase delta 4, accessory subunit)
- WASHC3 (WASH complex subunit 3)
- HADHA (hydroxyacyl-CoA dehydrogenase trifunctional multienzyme complex subunit alpha)
- EPHA3 (EPH receptor A3)
- DNAI2 (dynein axonemal intermediate chain 2)
- ALX3 (ALX homeobox 3)
- NR0B1 (nuclear receptor subfamily 0 group B member 1)
- HSPH1 (heat shock protein family H (Hsp110) member 1)
- AKAP8L (A-kinase anchoring protein 8 like)
- AK2 (adenylate kinase 2)
- MAP3K3 (mitogen-activated protein kinase kinase kinase 3)
- CDHR1 (cadherin related family member 1)
- AMT (aminomethyltransferase)
- TMCO1 (transmembrane and coiled-coil domains 1)
- CCHCR1 (coiled-coil alpha-helical rod protein 1)
- C6orf62 (chromosome 6 open reading frame 62)
- ZNF586 (zinc finger protein 586)
- EML3 (EMAP like 3)
- ADSS2 (adenylosuccinate synthase 2)
- BAZ2A (bromodomain adjacent to zinc finger domain 2A)
- NQO2 (N-ribosyldihydronicotinamide:quinone dehydrogenase 2)
- ALDH18A1 (aldehyde dehydrogenase 18 family member A1)
- BBX (BBX high mobility group box domain containing)
- DNAH3 (dynein axonemal heavy chain 3)
- RFPL2 (ret finger protein like 2)
- EHMT1 (euchromatic histone lysine methyltransferase 1)
- MLNR (motilin receptor)
- HSPG2 (heparan sulfate proteoglycan 2)
- HEBP1 (heme binding protein 1)
- ASPH (aspartate beta-hydroxylase)
- IGHM (immunoglobulin heavy constant mu)
- LOC644450
- HUS1 (HUS1 checkpoint clamp component)
- RIMS2 (regulating synaptic membrane exocytosis 2)
- BRAP (BRCA1 associated protein)
- CREBL2 (cAMP responsive element binding protein like 2)
- BCAN (brevican)
- RFX1 (regulatory factor X1)
- PLPBP (pyridoxal phosphate binding protein)
- KLHL21 (kelch like family member 21)
- ADRA1A (adrenoceptor alpha 1A)
- ARFRP1 (ARF related protein 1)
- CLN3 (CLN3 lysosomal/endosomal transmembrane protein, battenin)
- ITCH (itchy E3 ubiquitin protein ligase)
- PRX (periaxin)
- CEP290 (centrosomal protein 290)
- UTP25 (UTP25 small subunit processome component)
- COL4A3 (collagen type IV alpha 3 chain)
- LSM14A (LSM14A mRNA processing body assembly factor)
- ERLIN1 (ER lipid raft associated 1)
- FAM234B (family with sequence similarity 234 member B)
- NFX1 (nuclear transcription factor, X-box binding 1)
- ATP2B2 (ATPase plasma membrane Ca2+ transporting 2)
- RREB1 (ras responsive element binding protein 1)
- HNRNPH2 (heterogeneous nuclear ribonucleoprotein H2)
- RFC2 (replication factor C subunit 2)
- RAB11B (RAB11B, member RAS oncogene family)
- MBNL1 (muscleblind like splicing regulator 1)
- ATP2C1 (ATPase secretory pathway Ca2+ transporting 1)
- PKP3 (plakophilin 3)
- FOXC2 (forkhead box C2)
- BSPRY (B-box and SPRY domain containing)
- APEH (acylaminoacyl-peptide hydrolase)
- CREB3L1 (cAMP responsive element binding protein 3 like 1)
- FOXG1 (forkhead box G1)
- BNC2 (basonuclin zinc finger protein 2)
- CDH3 (cadherin 3)
- EP300 (EP300 lysine acetyltransferase)
- KRT34 (keratin 34)
- AGO2 (argonaute RISC catalytic component 2)
- AMZ2 (archaelysin family metallopeptidase 2)
- DOCK6 (dedicator of cytokinesis 6)
- NR0B2 (nuclear receptor subfamily 0 group B member 2)
- ANKRD12 (ankyrin repeat domain 12)
- CD81 (CD81 molecule)
- CYP3A43 (cytochrome P450 family 3 subfamily A member 43)
- ITGA2B (integrin subunit alpha 2b)
- ACO2 (aconitase 2)
- CD44 (CD44 molecule (IN blood group))
- C5 (complement C5)
- SMC1A (structural maintenance of chromosomes 1A)
- LOX (lysyl oxidase)
- MIS18A (MIS18 kinetochore protein A)
- SPINK2 (serine peptidase inhibitor Kazal type 2)
- CALM3 (calmodulin 3)
- ADCY2 (adenylate cyclase 2)
- DICER1 (dicer 1, ribonuclease III)
- EPB41L3 (erythrocyte membrane protein band 4.1 like 3)
- SRPK3 (SRSF protein kinase 3)
- HSP90B1 (heat shock protein 90 beta family member 1)
- RPA1 (replication protein A1)
- JPT2 (Jupiter microtubule associated homolog 2)
- BATF (basic leucine zipper ATF-like transcription factor)

Down-regulated or lower (46):
ACVR1B, ADCK2, ADCY9, ARHGAP32, ARHGAP33, CAPN9, CAPNS1, CAPRIN1, CBLB, CCDC30, CDC25C, CDC42BPA, CDKN1C, CFAP68, CLN3, COLQ, CRB1, CSGALNACT2, CUL4B, CUL9, CYP1A1, CYP2W1, DDX47, DGCR6L, DICER1,
EFHD1, GRM5, HBB, HSPA1A, ITIH4, KLRC3, LDHC, MFNG, MTERF3, NUDT18, OXCT1, PDE4DIP, PLPP3, POP4, PRMT8, RAB3GAP2, SGF29, SULT1E1, TAPT1, TEAD3, ZNF821
